flunixin-2552
Homo sapiens, Harmonizome dataset CMAP Signatures of Differentially Expressed Genes for Small Molecules

Set type: small molecule perturbation
Association: gene-small molecule associations by differential expression of gene following small molecule perturbation
Measurement: gene expression by microarray

Increased expression (99):
- ABCB6 (ATP binding cassette subfamily B member 6 (LAN blood group))
- ADAM11 (ADAM metallopeptidase domain 11)
- ADCY2 (adenylate cyclase 2)
- ALDH1L1 (aldehyde dehydrogenase 1 family member L1)
- AMPD3 (adenosine monophosphate deaminase 3)
- C11orf16 (chromosome 11 open reading frame 16)
- C1orf115 (chromosome 1 open reading frame 115)
- CALD1 (caldesmon 1)
- CARD10 (caspase recruitment domain family member 10)
- CD68 (CD68 molecule)
- CDH2 (cadherin 2)
- CDK17 (cyclin dependent kinase 17)
- CEACAM3 (CEA cell adhesion molecule 3)
- CEBPD (CCAAT enhancer binding protein delta)
- CFHR4 (complement factor H related 4)
- COL14A1 (collagen type XIV alpha 1 chain)
- COL8A1 (collagen type VIII alpha 1 chain)
- CSHL1 (chorionic somatomammotropin hormone like 1)
- CYP2E1 (cytochrome P450 family 2 subfamily E member 1)
- DAPK2 (death associated protein kinase 2)
- DDR1 (discoidin domain receptor tyrosine kinase 1)
- DIMT1 (DIM1 rRNA methyltransferase and ribosome maturation factor)
- DLK2 (delta like non-canonical Notch ligand 2)
- DRC11 (dynein regulatory complex subunit 11)
- EDNRA (endothelin receptor type A)
- EFNA5 (ephrin A5)
- EPHB2 (EPH receptor B2)
- ESR1 (estrogen receptor 1)
- FABP3 (fatty acid binding protein 3)
- FABP7 (fatty acid binding protein 7)
- FAM106A (family with sequence similarity 106 member A)
- FBXL2 (F-box and leucine rich repeat protein 2)
- FGF20 (fibroblast growth factor 20)
- FGF8 (fibroblast growth factor 8)
- FLJ11292
- FOXO1 (forkhead box O1)
- G3BP1 (G3BP stress granule assembly factor 1)
- GAP43 (growth associated protein 43)
- GATA3 (GATA binding protein 3)
- GH1 (growth hormone 1)
- GP2 (glycoprotein 2)
- GRIA3 (glutamate ionotropic receptor AMPA type subunit 3)
- GUCA2A (guanylate cyclase activator 2A)
- GZMK (granzyme K)
- HOXA7 (homeobox A7)
- HSPB6 (heat shock protein family B (small) member 6)
- HTR1B (5-hydroxytryptamine receptor 1B)
- IGH (immunoglobulin heavy locus)
- IL12B (interleukin 12B)
- IL1RN (interleukin 1 receptor antagonist)
- ITPK1 (inositol-tetrakisphosphate 1-kinase)
- KALRN (kalirin RhoGEF kinase)
- KCNMA1 (potassium calcium-activated channel subfamily M alpha 1)
- KCNQ1 (potassium voltage-gated channel subfamily Q member 1)
- KIAA0087 (KIAA0087 lncRNA)
- KRT14 (keratin 14)
- KRT81 (keratin 81)
- KSR1 (kinase suppressor of ras 1)
- L3MBTL1 (L3MBTL histone methyl-lysine binding protein 1)
- LILRA5 (leukocyte immunoglobulin like receptor A5)
- LPAR3 (lysophosphatidic acid receptor 3)
- LRP1 (LDL receptor related protein 1)
- LRRC15 (leucine rich repeat containing 15)
- MARCKS (myristoylated alanine rich protein kinase C substrate)
- MCF2 (MCF.2 cell line derived transforming sequence)
- MUC8 (mucin 8)
- NALF1 (NALCN channel auxiliary factor 1)
- NCR1 (natural cytotoxicity triggering receptor 1)
- NLRP1 (NLR family pyrin domain containing 1)
- NUP88 (nucleoporin 88)
- NXF2 (nuclear RNA export factor 2)
- PAPPA (pappalysin 1)
- PKP1 (plakophilin 1)
- POU5F1P3 (POU class 5 homeobox 1 pseudogene 3)
- PRB1 (proline rich protein BstNI subfamily 1)
- PRMT8 (protein arginine methyltransferase 8)
- RAB17 (RAB17, member RAS oncogene family)
- RAB27B (RAB27B, member RAS oncogene family)
- RAD51B (RAD51 paralog B)
- RBBP9 (RB binding protein 9, serine hydrolase)
- RPS4Y1 (ribosomal protein S4 Y-linked 1)
- RS1 (retinoschisin 1)
- SCN2B (sodium voltage-gated channel beta subunit 2)
- SEZ6L (seizure related 6 homolog like)
- SIX3 (SIX homeobox 3)
- SLC26A1 (solute carrier family 26 member 1)
- SLC34A2 (solute carrier family 34 member 2)
- SLC9A2 (solute carrier family 9 member A2)
- SMR3B (submaxillary gland androgen regulated protein 3B)
- SPRR2B (small proline rich protein 2B)
- TCAF1 (TRPM8 channel associated factor 1)
- TEF (TEF transcription factor, PAR bZIP family member)
- TFAP2A (transcription factor AP-2 alpha)
- THPO (thrombopoietin)
- THRA (thyroid hormone receptor alpha)
- TRD (T cell receptor delta locus)
- TRIM62 (tripartite motif containing 62)
- VIP (vasoactive intestinal peptide)
- WDR1 (WD repeat domain 1)

Decreased expression (100):
- ABHD17B (abhydrolase domain containing 17B, depalmitoylase)
- ABHD3 (abhydrolase domain containing 3, phospholipase)
- ADAM23 (ADAM metallopeptidase domain 23)
- AGO3 (argonaute RISC catalytic component 3)
- ARHGAP10 (Rho GTPase activating protein 10)
- ARHGAP12 (Rho GTPase activating protein 12)
- ARID3B (AT-rich interaction domain 3B)
- ARMC6 (armadillo repeat containing 6)
- ASPSCR1 (ASPSCR1 tether for SLC2A4, UBX domain containing)
- ASTE1 (asteroid structure-specific endonuclease 1)
- ATAD3A (ATPase family AAA domain containing 3A)
- AUH (AU RNA binding methylglutaconyl-CoA hydratase)
- C2CD2 (C2 calcium dependent domain containing 2)
- CA5BP1 (carbonic anhydrase 5B pseudogene 1)
- CBX4 (chromobox 4)
- CCDC47 (coiled-coil domain containing 47)
- CCNB1 (cyclin B1)
- CDC37L1 (cell division cycle 37 like 1, HSP90 cochaperone)
- CENPE (centromere protein E)
- CEP70 (centrosomal protein 70)
- CHMP7 (charged multivesicular body protein 7)
- CLDN15 (claudin 15)
- COLGALT2 (collagen beta(1-O)galactosyltransferase 2)
- CTPS2 (CTP synthase 2)
- CWF19L1 (CWF19 like cell cycle control factor 1)
- DDX31 (DEAD-box helicase 31)
- DGAT1 (diacylglycerol O-acyltransferase 1)
- DIP2A (DIP2 acetate--CoA ligase A)
- DNAJC17 (DnaJ heat shock protein family (Hsp40) member C17)
- DOLK (dolichol kinase)
- DUSP2 (dual specificity phosphatase 2)
- ECI2 (enoyl-CoA delta isomerase 2)
- FBXL6 (F-box and leucine rich repeat protein 6)
- FBXO3 (F-box protein 3)
- GATC (glutamyl-tRNA amidotransferase subunit C)
- GCC1 (GRIP and coiled-coil domain containing 1)
- GDE1 (glycerophosphodiester phosphodiesterase 1)
- GPHN (gephyrin)
- GPS2 (G protein pathway suppressor 2)
- GTF2H2B (general transcription factor IIH subunit 2B (pseudogene))
- GTF2H4 (general transcription factor IIH subunit 4)
- GTF2I (general transcription factor IIi)
- H1-2 (H1.2 linker histone, cluster member)
- HRAS (HRas proto-oncogene, GTPase)
- IFT46 (intraflagellar transport 46)
- IKZF5 (IKAROS family zinc finger 5)
- IPPK (inositol-pentakisphosphate 2-kinase)
- KIF23 (kinesin family member 23)
- KIN (Kin17 DNA and RNA binding protein)
- KMT5A (lysine methyltransferase 5A)
- LIMD2 (LIM domain containing 2)
- LIN7A (lin-7 cell polarity scaffold A)
- LMAN1 (lectin, mannose binding 1)
- MAPKAP1 (MAPK associated protein 1)
- MECR (mitochondrial trans-2-enoyl-CoA reductase)
- METTL2B (methyltransferase 2B, tRNA N3-cytidine)
- MINDY3 (MINDY lysine 48 deubiquitinase 3)
- MMACHC (metabolism of cobalamin associated C)
- MNS1 (meiosis specific nuclear structural 1)
- MOGS (mannosyl-oligosaccharide glucosidase)
- MRM1 (mitochondrial rRNA methyltransferase 1)
- MTPAP (mitochondrial poly(A) polymerase)
- MXD3 (MAX dimerization protein 3)
- NCS1 (neuronal calcium sensor 1)
- NDC1 (NDC1 transmembrane nucleoporin)
- NFS1 (NFS1 cysteine desulfurase)
- NIP7 (nucleolar pre-rRNA processing protein NIP7)
- OTUD3 (OTU deubiquitinase 3)
- OXSM (3-oxoacyl-ACP synthase, mitochondrial)
- PARG (poly(ADP-ribose) glycohydrolase)
- PRDM13 (PR/SET domain 13)
- PROSER1 (proline and serine rich 1)
- PRPF39 (pre-mRNA processing factor 39)
- PTPN4 (protein tyrosine phosphatase non-receptor type 4)
- RABEP1 (rabaptin, RAB GTPase binding effector protein 1)
- RNF19A (ring finger protein 19A, RBR E3 ubiquitin protein ligase)
- RTL8C (retrotransposon Gag like 8C)
- RWDD3 (RWD domain containing 3)
- SCRIB (scribble planar cell polarity protein)
- SEMA3G (semaphorin 3G)
- SERINC5 (serine incorporator 5)
- SETD6 (SET domain containing 6, protein lysine methyltransferase)
- STK25 (serine/threonine kinase 25)
- TBCCD1 (TBCC domain containing 1)
- TEX2 (testis expressed 2)
- TMEM134 (transmembrane protein 134)
- TYW2 (tRNA wybutosine-synthesizing protein 2)
- URGCP (upregulator of cell proliferation)
- USP5 (ubiquitin specific peptidase 5)
- USPL1 (ubiquitin specific peptidase like 1)
- VPS8 (VPS8 subunit of CORVET complex)
- WT1-AS (WT1 antisense RNA)
- XAB2 (XPA binding protein 2)
- YIPF5 (Yip1 domain family member 5)
- ZDHHC14 (zDHHC palmitoyltransferase 14)
- ZDHHC24 (zDHHC palmitoyltransferase 24)
- ZNF141 (zinc finger protein 141)
- ZNF16 (zinc finger protein 16)
- ZNF227 (zinc finger protein 227)
- ZNF32 (zinc finger protein 32)
